Organism: Mus musculus
Source: KnockTF
Method: differential expression after knockdown or knockout of a transcription factor or cofactor; direction is not given

Most changed genes, in the source's order (200):
Xist, Ddx3y, Eif2s3y, Hbb-y, Cd300lb, Nphs2, Scd1, Mt2, Clec10a, Anxa2, Ankrd37, Egln3, Fos, Clybl, Cd68, Twist2, Casp1, Egr1, Cd81, Ankrd34b, Cadm1, Skap1, Stag3, Cd24a, Ak4,
Pdk1, Trib2, Ankrd66, Ube2e2, P4ha2, Mgarp, Ttc8, Kdm5d, Mt1, Slc6a12, Eomes, Adam8, Actr3b, Cyp1b1, Crisp1, Abat, Grm5, P2ry10, Rgcc, Uty, Ctsg, Cd48, Tnfrsf9, Tgm2, H2-Ab1,
Rgs11, Gulp1, Tmem176b, Nlrc3, Slc9a7, Cth, Sgce, Padi3, Mcpt2, Il1r2, Atp6v0d2, Bnip3, Nap1l3, Eps8l1, Nrn1, Dmxl2, Klra2, Fkbp9, Akna, Hspa1b, Dusp1, Tmeff2, Perp, Gpx3, F13a1,
Saa3, Mcpt4, Cap1, Tspan8, Ttc12, Syn2, Asb2, Otop1, Plod2, Grp, Ifi27l2a, Slc16a3, Gbp6, Clnk, Rbp1, Prelid2, Cobll1, Ca12, Calca, Ppm1e, Mif, 1700097N02Rik, Tmem45a, Rec8, Ppp1r3b,
Kcnab2, Adamts20, Adamtsl3, Ebi3, Ednra, Fez1, Rgl3, Atp8b4, Cox7a1, Vegfa, Ddx25, Tax1bp3, Tdrd5, Dsel, Trpc6, Cpeb1, Mthfd1l, Pkia, Casp4, Il7r, Anxa1, Pik3r6, Gsg1l, Galnt12, Btbd6,
Lgals3bp, Ctnna2, Hopx, Gimap8, St8sia1, Serpinb2, Fabp5, Stk39, Pla2g7, Man1a, Nupr1, Mpp4, Armcx1, Prss23, Nucb2, Sytl2, Ramp3, Procr, Glipr2, Hemgn, Slc39a4, Ckb, Itgae, 1700113H08Rik, Add2,
Sgms2, Tmem176a, Gfi1, Ext1, Pmp22, Ppa1, Tnfsf4, Cdk5rap1, Aldoc, Ccdc62, Pepf, Gspt2, Slc19a2, Pgm2, Sdc4, Fut8, Ngfr, Pfkl, Fcho1, Plekha2, Ptgs1, Serpine1, Slamf1, Cntnap2, Reep1,
Tpsab1, Hrc, Far2, Lhfp, Fam162a, Tbc1d2, Rasgrp1, Gbe1, C1qtnf6, Ddx43, Mc1r, Scd2, Calml4, Slc35f3, Hspa1a, Gzmd, Ccl3, Nfil3, Abcg2, Hgfac, Crem, Ptpn13, Tnfsf9, 5830444B04Rik, Chst1

Perturbed factor: Bcl6 (DataSet_11_015)
